Livers C57Bl Antagomir-122 Cl316243 GSE87848 1
Mus musculus, Enrichr library RNAseq Automatic GEO Signatures Mouse

Study: GSE87848
Set type: genes differentially expressed between conditions of a GEO RNA-seq study

Up-regulated or higher (250):
Dusp16, Chsy3, Opn3, Arhgef10l, Zpr1, Adra1b, Nsd3, Dnmt3b, Med13, Cd93, Gm5859, Kctd3, Ypel2, Arhgap6, Tecpr2, Pim3, Trim30b, Map4k2, Gck, Nat14, Prc1, Ets2, Pbk, Etv6, Socs4, Hsd3b2,
Kmt2d, Ino80d, Mid1, Nav2, Lrig2, Prmt2ip, Enho, Fgfr2, Tmem171, Rsf1, Slc16a6, Arid5b, Clpx, Arhgef10, Baz1a, Cep72, Esam, Elk1, Itsn1, Efna3, Itpr2, Rictor, Myh10, Dusp8, 9130230L23Rik,
Dennd2b, Ppp1r3b, Igfbp1, Nfat5, Sema4g, Rnf144a, Rbbp6, Tmem245, Lrat, Sgk1, Shank2, Gadd45g, Chic1, Sh3pxd2a, Slc25a25, Tk1, Gm45038, Fam13b, Raph1, Trp53i11, Lats1, Pcm1, Etl4, Net1, Cep85l,
Arhgef19, Lnx2, Tle2, Ptpn3, Lgalsl, Trim2, Rbm15, Hells, Thap2, Megf9, Ptpn9, Tmc5, Rlf, Dtx4, GM21897, Slc3a1, Ano4, Shld2, GM21962, Jun, Reg2, Mug3-ps, Fads3, Ddi2, Klf6,
Akap12, Lyrm7, Armcx4, Gm14416, Amn1, Magi1, Adamts1, Cldn14, Ccnl1, Tcim, GM17555, Asap2, Ddhd1, Zfp972, Dcdc2a, Mbd5, Ncoa7, Gpr55, Fgfr4, Ddit4l, Pkd2, Rasgef1b, Tmem150a, Atxn1, Cfap53,
B4galt6, Nid2, Srgap3, Cdh1, Fbxl22, Zbtb21, Shank3, Cebpd, Col5a3, Loxl4, Skil, Pcsk9, Mmp14, Agap1, Gm42857, Ythdc1, Slco1a6, Mpzl1, AC132444.6, Gan, GM10040, Plekhg1, Sik1, Inpp4a, Thrb,
Gja4, Fam124a, Yod1, Prdm2, Ccnt1, Dot1l, Errfi1, Gm37102, Abcc9, Fam222a, Wdr31, Rai14, Bach2, Srrm4, Aspm, Gm20518, Ppp1r10, Bmal1, Mcl1, Rin2, GM21750, Ankrd33b, Irf2bp2, Gdf15, Vma12,
Celsr2, Neu3, Col27a1, Grk5, Rnf125, Flt4, Kntc1, Bud13, Lrrc3, Pitx3, Ash1l, Wsb1, BC048671, Slc34a2, Slc38a2, Ankrd23, Plet1, Cphx1, Syne1, Fbf1, Sgms1, Prdm16, Anapc10, Fam209, Hebp2,
Cyp26b1, Hivep2, Scube1, Slc37a1, Dzip3, Gm6104, E030030I06Rik, Scara3, Ndrg1, Wwc2, Ppp4r4, Gm42669, Zfp609, Cd38, Plcd3, Mroh6, Carmil1, Slc38a6, Spp1, Mical2, Zfp968, Tjp3, Cyp3a41a, Gldc, Zfx,
Gcnt2, Daam1, Npas2, Pnkd, Arnt, Gm4956, Rab11fip4, Clip2, Elapor1, RP23-62O7.9, Mef2d, 1110002E22Rik, Mfsd2b, Jmjd1c, Cebpb, Mvd, Map3k13, Chka, Cdkn1a, Cabyr, Inhbb, Dapk1, Map4k4, Zfp462

Down-regulated or lower (250):
1600012H06Rik, 1810030O07Rik, 2010003K11Rik, 2810459M11Rik, Aatf, Abcb9, Abhd15, Acaa1a, Adra1a, Ak2, Akap17b, Akap5, Aldh3a2, Aldob, Alg2, Alpl, Amacr, Anxa7, Ap5b1, Aqp4, Aqp9, Arrdc3, Asb1, Asf1a, Atosa,
Atp10d, Atrip, Bbc3, BC021891, Bcar1, Bcat2, Bckdk, Bcl9, Bfar, Bhlha15, Bhlhe41, Bloc1s6, Borcs5, Brap, Btbd6, Bzw2, C2cd2l, Calcoco1, Cbx2, Cbx4, Ccdc166, Ccdc85b, Ccnq, Cdkn2aip, Cebpa,
Chchd2l2, Cited2, Cldn3, Clstn3, Cnot12, Cntnap1, Commd5, Cpt1a, Crcp, Cry2, Ctps1, Cyp2c54, Cyp2e1, D930048N14Rik, Dact1, Dact2, Dbp, Ddx31, Dedd2, Dusp7, Erbb3, Esrra, Etaa1, Faap24, Fam110c,
Fam20c, Fam76a, Fancf, Fbxo21, Foxo3, Fzd4, Fzd5, Fzd8, Gas1, Gfra1, Gm11847, GM20388, GM21967, Gm2606, Gm29216, Gm43802, Gm45140, Gm9797, Gna12, Gnl1, Golph3l, Gpc1, Gpcpd1, Grb7, Gstt2,
Gys2, H2ac19, Hecw2, Hsdl1, Inhbe, Ino80c, Ipo5, Irf1, Kank1, Kdm6b, Kif26b, Klhl21, Krt23, Lhpp, Lin52, Lipe, Lipt2, Lrp4, Marveld1, Mat2b, Mbl2, Mcrip2, Med22, Metrnl, Mettl13,
Miga2, Mnt, Mrnip, mt-Nd6, Mtif3, Narf, Ndufaf4, Nodal, Nr1d1, Nr1d2, Nr1i3, Nr2f2, Nrde2, Nuak2, Nup50, Ocln, Osbpl2, Osgin2, P2ry2, Pabpc4, Pcgf1, Pcsk4, Pdzrn3, Per2, Per3,
Pfdn2, Pheta1, Phf14, Plekhg3, Plekhh3, Pnldc1, Pnpla2, Polr1g, Polr2h, Ppcs, Ppm1k, Ppp1r13l, Prmt6, Psmd9, Psme3ip1, Psmf1, Pxk, Rab3a, Rab40c, Rabl3, Rara, Rasl11b, Rassf5, Rassf6, Rassf7,
Rbm12, Rcor3, Ric8a, Rnf103, Rnf145, Rnf43, RP23-325D10.3, Sac3d1, Sec22c, Sertad3, Sesn2, Setd1b, Sp5, Sgtb, Sh3bp5l, Sinhcaf, Slc10a3, Slc25a47, Slc2a5, Slc35d2, Slc38a12, Slc5a6, Sorcs2, Sphk2, Spryd4,
Stard5, Syce2, Syde2, Tap1, Tbc1d10a, Tbc1d13, Tbc1d30, Tbl2, Tef, Tfap4, Tkfc, Tmem102, Tmem209, Tmem41a, Tnfsfm13, Tnnt2, Tns2, Trib3, Trim27, Trpv4, Tspan4, Tspyl1, Txndc11, Ubald1, Ube2e2,
Ubl4a, Usp2, Usp22, Vamp3, Vkorc1l1, Wdr73, Wee1, Wnt9a, Ypel5, Zbtb8a, Zdhhc4, Zfp324, Zfp346, Zfp385b, Zfp39, Zfp395, Zfp455, Zfp503, Zfp703, Zfp746, Zfp760, Zfp777, Zfp862-ps, Zfp956, Znhit6
